# AE-13-WW30_0.01uM

Organism: Homo sapiens
Source: Harmonizome dataset NIBR DRUG-seq U2OS MoA Box Gene Expression Profiles
Set type: drug perturbation
Association: gene-drug perturbation associations by differential expression of gene following drug perturbation
Measurement: gene expression by RNA-seq

Dose=0.01uM, CID 14403147, 5-HT3 Antagonists targeting HTR3A (Novartis, 14403147)

Increased expression (2):
RPS18, DMD

Decreased expression (2):
BEND7, VAPA

Link: https://pubchem.ncbi.nlm.nih.gov/compound/14403147
